Perturbed factor: Gfi1b (DataSet_11_054)
Species: Mus musculus
Database: KnockTF
Method: differential expression after knockdown or knockout of a transcription factor or cofactor; direction is not given

Most changed genes, in the source's order (500):
Slc35d3, Pf4, Lhfp, Plagl1, Nrgn, Shisa2, Cldn8, Ctla2a, Trpc6, Rai2, Laptm4b, Timp3, Ctla2b, Pde5a, Cyp39a1, Gp1bb, Cadps2, Npy, 2010308F09Rik, Clec1b, Treml1, F2r, Myom1, Hmgn3, Nupr1,
Mpl, Ppp1r3b, Syt14, Pls1, Ehd3, Aldh5a1, Tek, Plekhg2, Kcnj5, Gcsam, Rhoj, Plvap, Mst1r, Cish, Susd2, Serpine2, Gata2, Trim47, 9930012K11Rik, Podxl, Acsf2, Klra18, Cd5, Angpt1, Rab27b,
Smtn, Calml4, Tmem215, Cttnbp2, F2rl2, Ift74, 2900009J06Rik, Amhr2, Mefv, Colec11, Pdgfc, Itga2b, Ahrr, Fnbp1l, Spsb4, Nrep, Nudt12, Bex1, Ptger3, Pfn4, Sgms1os1, Fam124a, Ifi202b, 5730403I07Rik, Rnf150,
Cyp4v3, Ptprj, Afap1l1, Hepacam2, Rilp, Chst13, Mob2, Tmc4, Cda, Cnrip1, Mettl18, Myct1, Renbp, Tmem158, Pycard, Spns2, Ppm1e, Dhodh, Slc18a2, Trmt10b, Cfap184, Gm5547, Mgam, Dsp, Ndrg2,
Hps4, Cpa3, Armcx1, Plek, Appl2, Aste1, Eps8l1, Fuom, Il12a, Mex3c, Muc13, Clec1a, Npas2, Slamf8, Rag1, Il18r1, Supt6, Mmrn1, Diras2, 0610009L18Rik, Tstd3, Bard1, Mef2c, Itga6, Gmpr,
Rnd2, Gstm2, Mlh3, Gbp8, Lcmt2, Bach2, Slc23a1, Cdhr1, Foxq1, Aig1, Dhx37, Ccdc171, Rwdd2a, Wasf1, Gpr15lg, Susd1, Zbtb3, BC018473, Hbb-y, Aldh3b2, Plek2, Nipsnap1, Msrb2, Dmrta2, Arsa,
Rbp1, Auts2, AI839979, Vwf, Krt18, Zfp667, Ear1, Prkca, Arhgdig, Ppbp, Phc1, Tmem98, Acad8, Rab38, Slc6a13, Tlr1, Sigirr, Cnn3, Procr, Ankrd61, Zfp935, Alox12, Scgb1a1, Lzts3, Ccdc8,
Zfp945, Myl10, Fabp5, Gpr171, Tmem176b, Gimap1, Spryd7, Tmie, Bcl6b, Tmbim1, Tchp, Wnk4, Prkcq, Gp1ba, 4833418N02Rik, Fos, Csgalnact1, Pafah2, Arhgap6, Dgka, 1700047M11Rik, Gnb1l, Mbtps2, Hbb-bh1, Abcb1b,
Mest, Zfp647, Cd300lb, Cul7, 1700052K11Rik, Gfi1b, Dlg3, Lefty1, Tmem42, Slc16a7, Rps6kc1, Kdm8, Mreg, Abhd14a, Gpr150, Dhrs3, Sec24d, Lekr1, 8430429K09Rik, Adam34, Ttc27, Ccl27a, Cyp2b10, Ctsk, Casq2,
Ppa1, Scamp5, Med12l, Tecpr2, 4933438K21Rik, Tmem191, Prkg1, Cdkn1a, Ppic, Ier3, Fcrla, Zfp958, Rasgrp3, 1700007L15Rik, Zfp959, Ccdc62, Rhoq, Ecm1, Setd3, Lrrc1, Ttc8, Tesk2, Gpr18, Mical2, Capn3,
2010109A12Rik, Rbbp9, Sorbs3, Clec4n, Abca13, Ca15, Dram1, Aplnr, Cacna1c, Hspa1l, Egr2, Fchsd1, Rsl1, Hoxa9, Rarb, Asap2, Vil1, Rundc1, Rhbdf1, Hoxa10, AI593442, Pik3r4, Kifc2, Bst1, Chac1,
Xaf1, Akr1c13, Fah, Tacstd2, Tspyl3, Tmem177, Meis1, Megf11, Slc7a6, Gm9776, Itgb3, Nipa2, Selp, Klhdc1, Ccr7, Rtf1, Bmp2, Asb13, Mansc1, Ifi204, Morn4, Mfge8, Hoxc8, Gjb2, H1f0,
Klf4, Ocel1, 4930426D05Rik, Armcx5, Atp6v1g2, Cwc27, Rgs18, 1810062O18Rik, Vkorc1, Zfp696, Camta2, Anxa4, Ctsw, AI429214, Apoc1, Tgfb1i1, Rgs1, Slc39a12, Mctp2, A930001A20Rik, Btk, Tnfaip8l2, Cetn4, Ltbp1, Celsr3,
Zfand1, 1700028J19Rik, Cdo1, Mkx, Spin4, Nags, Rbm20, Phf11d, Lss, 1700097N02Rik, Dnase2a, Trim40, Psg28, Armcx2, Nmi, Mutyh, 2010204K13Rik, Dmap1, Vps37d, Fat3, Paqr3, Gm13238, Cndp2, Cyp2j9, Met,
Tnnt3, Ajuba, Gm11346, Orm1, Kat8, Ets1, 1700001L05Rik, Slfn2, Zbtb22, Proser2, Il27ra, Mup10, Pkib, Tmem106c, Reno1, Hba-x, Gpr19, Prmt2, Akap12, Padi2, Ecscr, Uxt, Mycn, Lhpp, Chdh,
Zfp677, Cc2d2a, Cd96, Aoc3, Inpp5a, Msantd1, Mfng, Gar1, Gcc2, Pbx1, Sdc4, Mapk3, Ttpa, Tbxas1, Pex10, Alkbh2, Slfn3, Coq6, Stard3, Ccnyl1, Havcr2, Rrbp1, Usp25, Lyplal1, Spib,
Fkbp1b, Myo5c, Tmem205, Tigd2, Dsc2, Neat1, Wdr11, Slc1a1, Klhl6, Rbm33, Extl2, Soat2, Dip2c, Snx33, Gstk1, Bcl6, Casp12, Dbx2, Fpgt, Cd3e, Bambi, Dhtkd1, Clu, Nat1, Pdcd6,
Disp1, Elmod3, Mmp12, Plekha1, Pdcd7, Oasl2, Serpina3g, Aptx, Klrb1f, Zg16, Slc1a4, Galt, Pacs1, Dbp, Csf3r, Pxdc1, Grtp1, Ttc4, Alg3, Galm, Atad3a, Slc45a3, Fez2, Fas, Dzank1,
Mettl4, Ang, Pkd1, Cox18, Vps13c, A930005H10Rik, Arg2, Pfkfb4, Pds5a, Dntt, Tmed7, Slc6a4, Il22ra2, Tha1, Rbm28, Tbx21, Ndrg3, Tfb1m, Ttpal, Trip4, Lrrn4cl, Lrrk1, Fam228b, Nrarp, Cebpa,
Clec5a, Rab20, Stxbp6, Praf2, Mccc1, Zfand4, E330020D12Rik, Cd14, Tmem40, Myo6, Adsl, Ccdc122, Ca13, Trub2, Zfp513, 1810034E14Rik, Ankrd48, Exog, Nsg2, Vsig10, Olfm4, Gp6, Actr8, A330023F24Rik, Iqsec2
